CCDC181
Homo sapiens, Harmonizome dataset LINCS L1000 CMAP CRISPR Knockout Consensus Signatures

coiled-coil domain containing 181.  (NCBI Entrez Gene Database, 57821)

Link: https://ncbi.nlm.nih.gov/gene/57821
Set type: gene perturbation
Association: gene-gene associations by differential expression of gene A following perturbation of gene B
Measurement: gene expression by L1000 assay

Increased expression (249):
STXBP2, CHAC1, SLC5A6, HS2ST1, ALOX5, CYP1B1, LCN2, LTF, CSGALNACT1, NFATC3, BMP4, MMP7, ALCAM, ZBTB18, COCH, S100A12, CAMP, CHI3L1, OLFM4, WASHC4, LXN, TCN1, ACP3, RGS4, CRISP3,
TMEM158, PCP4, TM7SF2, BGN, MSMB, DPEP1, S100P, LOXL1, ALDH2, DEFA4, PDZK1IP1, PPP3CA, NUDT4, HBD, DCXR, GJA1, PRG2, KLK2, SERPINA1, SPOCK1, FASN, JCHAIN, KLK3, TGFA, TPSAB1,
BANK1, G0S2, DHCR24, FXYD2, ELF3, PAN2, BPI, PYCARD, STEAP1, NPY, AHSP, PF4, CRYM, MYBL1, TARP, SCD, PPM1H, FCN1, MLPH, RNF167, SLC30A1, ALOX15B, LYZ, LEF1, RNASE2,
PLBD1, SORD, IPO13, ENAH, CFD, SLC1A1, QPCT, MMD, RNF43, GPM6B, GPRC5A, SDC1, KLK11, MS4A3, OSBPL10, ARG2, LTBP1, DEGS1, ALAS2, BCL2L1, ENPP4, H1-0, CD9, RCAN1, PGLYRP1,
ST6GAL1, S100A9, CHRDL1, PKIA, SCN3A, MME, BBLN, MSLN, PNMA2, CALB1, SLC15A2, SRGN, WLS, ARPP19, CSF2RB, SCNN1A, NEBL, CEACAM8, IDH2, RUBCNL, CRYBG1, RNASET2, EPCAM, CD19, TSPO,
SURF1, OSBPL8, CFB, ANXA1, TGFB1, CLGN, MT1X, TCF7, GMPR, SERINC5, TACSTD2, ACSM3, PLAU, PENK, IGFBP5, AZU1, GNPTAB, TECR, AKAP12, SOX9, MNDA, VAMP8, SLC4A1, INHBA, NPTX1,
S100A8, TESC, NKX3-1, HBB, SPINT1, RETN, EIF2B4, CRISPLD2, PALM, KHK, FHOD3, LY75, PIEZO1, NANS, DDX11, BSCL2, MRTFB, GCA, FLNA, PDZD8, NCF4, AQP9, FST, AEBP1, TGM2,
PRKCA, VTCN1, E2F2, PDE4A, C1GALT1, PARM1, FCGR3B, RANBP6, HGD, PCDH9, CCL2, WWC1, CEP15, SCUBE2, PLAAT3, CHD7, APOC1, TNFSF13B, PDCD4, NFE2L3, PSPH, SMC6, PYGB, SLC37A4, CYRIA,
LYPD1, HERC2, EPHX1, ACAP1, MPP1, ALDH4A1, RASAL1, MZB1, TMEM106B, CDH6, SH3YL1, CMPK1, GCHFR, DCP2, TMC5, MAZ, TCL1A, RDH11, CRIP2, RAI2, MIOS, SNAP23, FCGR2B, CD46, SMC1A,
CKAP4, ELANE, RNASE3, CST7, EAF2, GPSM3, DNAJC15, CAPN1, ITGAM, OPLAH, POU2AF1, SERHL2, OFD1, PLOD2, SCO2, ACAT2, BRCA1, HBZ, SLC1A5, CYFIP2, GRB7, TRIB2, EFEMP1, MAT2A

Decreased expression (249):
SPRED2, AKR1B10, MAP7, MFAP5, GNAS, CXCL10, CA2, TENT5A, KLF6, TIMP3, CTSZ, SLC26A2, RGS5, CLTB, EDN3, TAGLN2, IFIT1, FIS1, DUSP2, KLF9, ENPP2, AKR1C3, UGT2B17, HOPX, ABCG1,
HSD17B2, IFI27, BTBD3, OXTR, KLF4, GRAMD2B, BEX3, BST2, PHACTR2, PEG3, KRT14, IFI44L, MIR22HG, HSPB8, GPC3, SOX11, MRPS30, AKR1C2, ZIC1, FNBP1, EIF5, MRPS28, PIEZO2, SLC39A6, SLIT2,
SOWAHC, YIPF5, SPRR1B, EMX2, SELENOP, PBX1, EMP1, SERPINB5, MEIS1, BEX4, CLCA4, MGLL, TLR4, PDGFD, SPRY1, RAB1A, ACKR3, GET1, NFASC, FBN2, PRNP, EPB41L3, DKK2, FXYD6, ADH1C,
MAGEA3, SPINK2, MTUS1, SDC2, COL15A1, S100A2, MSX1, GAB2, IMPA2, PCDH17, ZNF207, ELL2, MEOX2, TNFAIP3, SPRY2, CALD1, OXA1L, KRT6A, LGALS4, PLCE1, GSN, GRIA2, GNAI1, STMN2, ADAMTS5,
ETS2, TMEM204, GAL, MCL1, PTGIS, ITM2A, CLCA1, FBN1, NCOA3, REEP1, NOVA1, GASK1B, FAM30A, XAF1, MARCKS, PAPSS2, PTHLH, LIMA1, PRELID3B, SRC, ELK3, U2AF1, ISG15, OLFM1, PEA15,
COPA, KRT17, S100A14, DCHS1, HSPA1A, PCK1, RFTN1, CD99, OSBPL1A, CYB5R2, CREM, ZG16, CD93, CCDC68, CP, SPON1, CEBPA, RCAN2, CBX1, GATA6, AQP8, AUTS2, SPRY4, PLAGL1, MAB21L1,
SNRPB, CDA, MS4A12, PTGS2, HSPA5, CFH, ASPH, TNNC1, PDZD2, PLSCR3, JMJD6, WDR1, TMEM14A, COL3A1, EGR2, SEMA6A, SLC26A3, ADAM28, ZNF165, CYP2B6, ADAMDEC1, AKR1C1, PCLAF, SPRR3, FAM114A1,
SPRR1A, FGFR1, CGA, KIFAP3, EDEM3, FRS2, NYNRIN, ARPC1A, ZBTB35, SETBP1, TGFBR3, TAF9B, GIMAP6, CLIC2, APOLD1, ADGRF5, ANKS1A, UGT2B15, SLC7A11, CDC42, ISLR, ARL14, DSC2, NFKBIA, CST3,
PGAM1, ABCB1, CD164, RYBP, HSP90AA1, KIF1B, FCGBP, HLA-B, RBBP4, ADM, C1QA, MYOF, TOX, ACTB, PLA2G2A, LMNA, SOCS6, PI3, SRSF1, EXOC5, GCG, KCNE4, TIMM17B, OLFML2A, GSTT1,
RAB32, RPRD1A, LAMA2, LAMB3, GTF2H2B, RHOBTB3, RABAC1, SFN, JAM2, MAGEA1, RAPGEF5, IL18, FGL2, TUBB2A, NIT1, GABARAPL2, PSMA7, TCF4, FXYD1, UCK2, NPR3, EGR1, MFAP2, DDR2
